Perturbed factor: KLF2 (DataSet_01_226)
Organism: Homo sapiens
Source: KnockTF
Method: differential expression after knockdown or knockout of a transcription factor or cofactor; direction is not given

Most changed genes, in the source's order (500):
POU1F1, ZNF137P, PCDHGA4, PRG4, MMP13, SLC25A21, USP18, OIT3, INSM1, EDN2, CDC14C, YPEL4, CYP1A1, AURKC, KCNH1, LRRTM4, GYS2, C9, MAS1L, UNC45B, LOC100130700, MYH1, ZP1, OLFM4, PABPC4L,
GCNT4, CPN2, KCNA5, IFI44L, KRTAP4-7, FAAH, CYP2W1, VTCN1, SLC2A10, RANBP3L, MYF5, FAM9A, EYS, IL26, SLC4A2, FBLN5, LOC441454, IFI44, ZBBX, SPACA3, IFIT1, STX19, OR7A17, CD300LD-AS1, DPP10,
CEACAM8, CFAP57, NKX2-3, STX1A, SULT2B1, GPR37, KCNN2, DUOXA2, PTH2R, MX1, RS1, CHGB, H3C8, ODAPH, TG, PCDH19, LRRC19, BTNL8, SLC2A4, CPA3, LIF, LOC100294145, DNM1P35, ARL5C, CCR8,
JAML, SHISA2, UBL4B, CRISP2, KRTAP2-1, DRD1, CABCOCO1, RFX6, LOC284578, IFI27, CFAP126, SCN3A, PROP1, POU2F3, GAL3ST1, HSPA2, TAAR1, GAB3, SCNN1D, CCNJL, GRHL3, EGR2, PDZRN3, LOC284837, SCG2,
IL22RA2, PDZK1, RASGRP1, SPDYA, ABCC6P1, LOC100129620, H2AC14, ZNF793, CDH5, CT62, BMPER, CYP2S1, FZD6, ZNF132, TWIST1, GABRR3, MYBPH, ONECUT1, H1-1, IL40, GPR3, LY6S-AS1, SLC47A1, TGM7, CRYGA,
SPOCK1, ST8SIA2, CDH17, PLCH2, IGSF5, PLEKHG7, ZNF382, HOXC12, GRP, TTC41P, ST6GALNAC1, FZD10, BTBD18, FLT3, NPBWR2, SLC18A3, ATXN8OS, PRSS36, CFHR5, ISG15, KLF17, INTS4P1, C16orf78, GUCY2C, KCNK2,
CLIP4, LDB2, PSG3, TAS2R41, MGC27382, SHANK1, DCHS1, TMPRSS12, PSORS1C2, RNASE11, WDR87, SLC30A10, ZAP70, UGT2B4, RPS8, FZD9, SMPX, CNTD1, CUBN, SLC5A4, TTC16, TGM1, SIAH3, CYP4F3, PDGFRB,
RGS22, PLEKHA4, TOP1P2, ELANE, NR0B2, HOXC5, CDH18, ACOX2, PC, CDX4, RAB40A, PDILT, ZNF835, ST6GALNAC6, CGREF1, AMOTL2, C10orf55, ALDH1A2, ETNK2, FAM9C, VEGFC, CYBRD1, CCDC42, SLC17A8, DGKI,
GSTA3, UBASH3A, NMBR, F13A1, MX2, MST1R, C16orf89, XAF1, PRR15L, RLBP1, VNN2, DCDC2, ALDH3A1, ZNF469, LOC100129034, CSN3, FAM186B, LINC02870, LHX6, ZNF517, CCL25, KRTAP1-1, WDR97, GIP, GPA33,
CAPN14, PPFIA2, DGKB, CSH1, SLC46A2, HYMAI, SPATA3, H4C9, LOC100128288, XKR4, CHCT1, CMA1, SPATA46, TNNI2, H3C11, MATCAP2, LOC100132891, NTNG2, TNNI1, EPYC, ERRFI1, LOC283038, TBX21, LOC145845, DTHD1,
CCL7, CAPZA3, LAMB2, CCDC102B, TMEM100, UGT1A6, DIRAS2, WNT1, RASGEF1C, MYF6, CST9L, BNC1, USH2A, BANF2, ITGB8, DQX1, SEMA3E, GPR171, TTPA, WFDC12, UCA1, SLC19A4P, EGFLAM, PRRG1, CFAP276,
BSN, FGF23, IL17B, DNAH8, B3GAT1, LALBA, PLAAT1, ADGRG1, HRCT1, NTN4, DEFB132, IL9, BIRC3, OLFML3, MS4A14, GC, CALCB, ADAMTS3, H3-4, ACMSD, CELA3B, TEKT1, SLC5A10, CYS1, RAX,
GRIK3, B3GNT6, PNMA8B, IFI6, DSG1, KLF2, RFPL1S, EGOT, KERA, CDK5R2, SPRR1B, RAPGEF3, LOC284788, LRMDA, NR5A1, DMBX1, IFNG, DDX43, SNAP91, UCP1, H3C3, SOSTDC1, LRRC18, IFIT2, INHBB,
AQP10, ACTRT2, FOXF2, ELOVL4, ZNF549, GRAMD2A, ACOT4, RP1, VSNL1, S100A12, KLRC4, KIR2DL3, TECRL, HSF4, HAO1, TIFAB, C1orf105, PANX3, PSD, BNIPL, NNAT, CDRT15L2, MGC16025, TCF24, PRR18,
CSHL1, TPPP2, L1CAM, LRRC31, AGBL2, NID2, DLL4, FPR3, ZNF415, CNTF, KIAA0408, FETUB, TSNARE1, DENND10, GZMM, SNORA71B, GPR137B, PCSK9, FCN3, LOC283194, CBLIF, DEGS2, FOSB, ZNF366, FRMD5,
TNIP3, SPMAP1, CCDC38, CFAP161, LOC100128164, SRRM5, HOXA7, DNAJC5G, HPR, IFIT3, INSL5, RELN, SLC19A1, PLXNB3, GJB6, LANCL3, ZNF470, H3C1, CNDP1, RAX2, SLC7A10, LOC339568, ESRP1, GPR65, LGI2,
SPZ1, CCDC154, KRT32, IFITM1, CYP4F8, PDZD2, ESM1, UPK1A, CRABP2, HYAL4, MAJIN, HLF, TMEM207, LRRC4B, CITED4, RAPGEF4, SVOPL, FLRT1, IL36R, PCDHGC4, SLCO6A1, LOC1720, HDX, LYZ, ADCYAP1,
NEK5, SMCO1, RSAD2, NPTX2, ZIC3, FAM201A, SYT2, CARTPT, RNF157, SMC1B, RENBP, RGS13, MCHR2, LHCGR, PNLIPRP2, LINC02915, ARHGEF38, LDHAL6B, SLAMF8, NTSR1, SPACA4, TRMT2A, CCL26, CACHD1, POU4F2,
INA, NTN3, IQCF5, VN1R1, PDE6H, CHRM5, WNT9B, SERPINB12, ULBP1, ELOVL3, PEBP4, C1orf94, PNPLA1, INSYN2A, SCGB3A2, LOC100268168, OR1F1, GMPR, PNLDC1, RGN, PRR16, LHX1, PROS1, EN1, PRPF40B,
CRIP2, TPH2, ATOH7, WFDC1, FNDC1, GPC5, FSHR, CCDC89, BTNL2, H1-9P, HTRA1, SCN3B, EDA2R, F11, TIMP4, COL23A1, SLC6A20, ZNF646, ZG16, CNGA4, STAT1, KIR3DL1, SLAMF7, TSPAN1, STMN2
